Expression In Cerebellum Of 11 Wk SCA1 Spinocerebellar Ataxia 1 Mice GSE2867
Mus musculus, Enrichr library HDSigDB Mouse 2021

Study: GSE2867
Set type: gene signatures collected for Huntington's disease research
Resource: https://www.hdinhd.org/

Genes (274):
Acot6, Acrbp, Acsl4, Actb, Adam23, Adcy8, Adgre1, Ago2, Aif1l, Aldh2, Ampd2, Ankrd49, Ap1g1, Arhgap5, Arid4b, Arl14ep, Armcx2, Aspm, Atl2, Atn1, Atp11c, Atp2b2, Atp8a1, Atrx, Atxn10,
Axl, Bcar1, Bpgm, Brd4, C3ar1, Cab39l, Cabp7, Camk1d, Camk4, Cap2, Casr, Cbarp, Cck, Ccn4, Ccnd2, Ccrl2, Cd151, Cdyl, Celf2, Ces4a, Cidea, Cited4, Clasp2, Clec7a, Clstn2,
Cmtr2, Cntf, Cog1, Col18a1, Coro1c, Cpa3, Cpd, Creb1, Creg1, Crhr1, Crim1, Cul7, Dcaf1, Ddx6, Dgkz, Dhcr24, Doc2b, Dusp1, E2f8, Ece1, Ednrb, Eif3a, Elavl1, Elavl2, Enpep,
Eomes, Eras, Extl3, F2r, Fam107b, Fam117a, Far1, Fem1b, Fermt3, Fgf1, Fignl1, Fkbp11, Fmr1, Fut9, Gabrb2, Gabrb3, Galnt7, Gcnt2, Gdf10, Gigyf2, Gmfb, Gnai3, Gnas, Gp1bb, Gprc5b,
Gria1, Gria3, Gria4, Grk5, H2ac19, H2ac20, H3c13, H3c14, H3c15, H3c2, H3c6, Hcn1, Hdlbp, Hipk3, Hlf, Hnrnpdl, Hnrnpr, Hsd17b11, Hsd3b7, Hsd3b9, Hsp90b1, Hspa4l, Hspa5, Id4, Ifna14,
Ift122, Igfbp5, Ighg1, Ighm, Il31ra, Ipo5, Itgb1, Itgb5, Itpka, Kalrn, Kcnab3, Kcnb1, Kcnd2, Kcnip1, Kcnip4, Kcnma1, Kctd1, Kctd12, Kdm5c, Kif1c, Kif5b, Klf7, Krtap5-24, Lmcd1, Lpgat1,
Mal, Malat1, Map2, Mapk8, Marcks, Marcksl1, Mark2, Mark4, Max, Mib1, Midn, Mtmr2, Mtss1, Mybpc3, Naa15, Nab2, Ndn, Ndst3, Nek4, Nfia, Nfya, Nkx2-3, Nlk, Nnat, Nnt,
Nr2c2, Oosp1, Pcdhb1, Pcmtd1, Phf10, Plcb1, Plcb4, Plvap, Polr2a, Ppargc1a, Ppp1r16b, Prepl, Prkg1, Ptafr, Ptpn11, Ptpn4, Ptprr, Pum1, Pvt1, Pxn, Rb1, Rbmx, Rcc2, Rell1, Rgs16,
Rgs5, Rmdn3, Rora, Rorc, Rpia, Rprd1a, Sbk1, Scaf11, Scpep1, Sec16b, Sema7a, Serpina6, Sf3a2, Slamf6, Slc12a2, Slc15a2, Slc20a1, Slc25a30, Slc2a2, Slc4a4, Slc5a7, Slc7a4, Slc8a1, Slf1, Smarca4,
Sncb, Spag5, Spock1, Srek1, Srf, Srgap2, Srrm2, Ssr1, Stam2, Stk17b, Stom, Syne2, Synpr, Syp, Syt1, Taok1, Tbl1x, Tenm1, Tfpt, Th, Thy1, Tmem47, Tmem59, Top2b, Tpbg,
Tpm3, Tpr, Tpt1, Trim2, Trim27, Trpc3, Tspo, Ttc39b, Tuba8, Tubb4b, Uroc1, Wdfy3, Wdr12, Wnk1, Wnt9a, Wwp1, Xiap, Xist, Xpr1, Zdhhc14, Zeb1, Zfp36l1, Zfp91, Zmynd8
